# CRCGN017_MCF10A.TP53.M_24H:B12

Organism: Homo sapiens
Source: Harmonizome dataset Carcinogenome Chemical Perturbation Carcinogenicity Signatures
Set type: small molecule perturbation
Association: gene-small molecule perturbation associations by differential expression of gene following small molecule perturbation
Measurement: gene expression by L1000 assay

n-ethyl-n-nitrosourea 11.96 um perturbation at 24 h in MCF10A.TP53.M (Carcinogenome)

Increased expression (25):
C2CD2, CCDC92, ST6GALNAC2, APBB2, NOTCH1, FGFR4, COMP, DCUN1D4, ACAA1, CETN3, HBA1, PHKA1, TBC1D31, PDZRN4, GAS2, CASP10, TOMM34, MOCS2, RHOH, DUSP5, S100PBP, SCUBE2, WWC2, PCDHB11, PLAC8

Decreased expression (22):
- GOLT1B (golgi transport 1B)
- DHRS7 (dehydrogenase/reductase 7)
- CAB39 (calcium binding protein 39)
- CD81 (CD81 molecule)
- PPP2R5E (protein phosphatase 2 regulatory subunit B'epsilon)
- RECQL (RecQ like helicase)
- CANT1 (calcium activated nucleotidase 1)
- RALGDS (ral guanine nucleotide dissociation stimulator)
- WHR1 (winged helix repair factor 1)
- CMAS (cytidine monophosphate N-acetylneuraminic acid synthetase)
- SLC39A7 (solute carrier family 39 member 7)
- CCN3 (cellular communication network factor 3)
- PYROXD1 (pyridine nucleotide-disulphide oxidoreductase domain 1)
- KCNK1 (potassium two pore domain channel subfamily K member 1)
- YIPF5 (Yip1 domain family member 5)
- ERGIC2 (ERGIC and golgi 2)
- PLPP2 (phospholipid phosphatase 2)
- TIMP1 (TIMP metallopeptidase inhibitor 1)
- HSPA1A (heat shock protein family A (Hsp70) member 1A)
- DUSP14 (dual specificity phosphatase 14)
- YIF1A (Yip1 interacting factor homolog A, membrane trafficking protein)
- ABCF3 (ATP binding cassette subfamily F member 3)
